Organism: Homo sapiens
Source: Harmonizome dataset CM4AI KOLF21J CRISPRi Gene Perturbation Atlas
Set type: gene perturbation
Association: gene-gene perturbation associations by differential expression of gene A following perturbation of gene B
Measurement: gene expression by RNA-seq

Increased expression (193):
MUC5B, RGPD3, KCNIP3, F9, COPZ2, TMEM121, C1GALT1C1L, SPINK13, LRRC61, TNFRSF4, NCKAP1L, TRPV6, APOA2, ASB17, OLFM4, HCRTR2, ARSF, SLC39A5, OTUD6A, ADGB, OXT, LGALS4, R3HDML, LOC124905976, DCST1,
PASD1, MAGEC3, CACNG3, GCSAML, TCN1, OR5A1, PCDHGA11, NWD2, ATG4A, KLLN, TPPP, THEMIS, SLC22A9, GPAT2, TDO2, GAD2, SLX1A, LOC107986837, TRPC7, FCMR, GCSAM, CD70, TBX10, LTB, OR10AG1,
TAS1R3, GBP4, GUCY1A1, LORICRIN, SPMIP11, TEKTL1, C20orf204, SERTM2, SEPTIN12, ELOA2, SPATA46, MATCAP2, FGFBP1, ALG10B, GPR55, CTRC, IL22RA1, SPINK6, TRIM10, ZNF662, NCF4, PNMA5, PROKR1, LRRD1, GJA9,
GSC, SPDYC, TFEC, LRIT3, OR2A7, HHEX, GRXCR1, KLF17, NOD2, KCNS2, PTPN20, HLA-DQA2, KLK2, P2RX3, ZCCHC12, GRIN3B, TEX19, BCO1, MUC17, PCDHGA4, MAB21L1, TCP11X2, TREH, PTGIR, ARR3,
KCNS1, FATE1, CRYBA1, TPPP2, GSTA1, SEZ6L, RAD9B, GOLGA8M, GJC2, ZNF835, PLA2G5, CNR2, ADCY4, SERPINB2, RIPK3, ERVV-1, NYX, NOBOX, PRSS37, PRSS38, DLX3, CDH17, SERPINB11, TMSB10, KCNK3,
A3GALT2, CACNA2D4, EPO, PLA2G4E, TEX35, POU3F3, A1CF, SLC28A1, SNTN, KCNK9, PAGE2B, CEBPE, RGSL1, TGM6, CMPK2, SUN3, CT55, ERICH4, APOL5, TRPM5, TGM1, DTYMK, MED26, TMSB4X, PSMC3IP,
GABRD, ARHGAP25, PLBD1, MAPKAP1, CISH, GREM1, PPP1R3C, TAF5L, HHIP, DHX29, HNRNPH3, ZNF253, POLR3B, AHSA1, C16orf89, PEX7, SLC6A13, TGM2, RPS12, NLRP14, OR2A14, GPI, MAPKAPK3, PRDX4, OSTC,
WNT9B, SLC35F2, PTMA, TMEM80, CALR, TOGARAM2, SLC9B2, CENPI, TRMT112, CNP, RAB3IL1, PABPC1L, ATXN1L, FAM219A, RAB30, SMARCA5, ZNF284, FJX1

Decreased expression (84):
- BMP2 (bone morphogenetic protein 2)
- ADGRG3 (adhesion G protein-coupled receptor G3)
- XIRP2 (xin actin binding repeat containing 2)
- PRSS51 (serine protease 51)
- FLYWCH2 (FLYWCH family member 2)
- ABCC8 (ATP binding cassette subfamily C member 8)
- LRRC66 (leucine rich repeat containing 66)
- CPHXL2 (cytoplasmic polyadenylated homeobox like 2)
- STAB1 (stabilin 1)
- SLC22A13 (solute carrier family 22 member 13)
- ASAH2 (N-acylsphingosine amidohydrolase 2)
- SLC6A3 (solute carrier family 6 member 3)
- ZNF582 (zinc finger protein 582)
- LYSMD1 (LysM domain containing 1)
- LEKR1 (leucine, glutamate and lysine rich 1)
- PIRT (phosphoinositide interacting regulator of transient receptor potential channels)
- KLB (klotho beta)
- ANKRD63 (ankyrin repeat domain 63)
- CLEC4G (C-type lectin domain family 4 member G)
- EFCC1 (EF-hand and coiled-coil domain containing 1)
- MYH7B (myosin heavy chain 7B)
- TSPAN16 (tetraspanin 16)
- PCDHAC1 (protocadherin alpha subfamily C, 1)
- CMKLR1 (chemerin chemokine-like receptor 1)
- LRRC26 (leucine rich repeat containing 26)
- TM4SF19 (transmembrane 4 L six family member 19)
- CPT1C (carnitine palmitoyltransferase 1C)
- SS18L1 (SS18L1 subunit of BAF chromatin remodeling complex)
- CCDC60 (coiled-coil domain containing 60)
- ANKS6 (ankyrin repeat and sterile alpha motif domain containing 6)
- H3C14 (H3 clustered histone 14)
- BTN3A2 (butyrophilin subfamily 3 member A2)
- STARD5 (StAR related lipid transfer domain containing 5)
- ALG13 (ALG13 UDP-N-acetylglucosaminyltransferase subunit)
- ACMSD (aminocarboxymuconate semialdehyde decarboxylase)
- ADH6 (alcohol dehydrogenase 6 (class V))
- MINAR2 (membrane integral NOTCH2 associated receptor 2)
- TMEM196 (transmembrane protein 196)
- NPIPB6 (nuclear pore complex interacting protein family member B6)
- CDHR2 (cadherin related family member 2)
- CCNA1 (cyclin A1)
- WDPCP (WD repeat containing planar cell polarity effector)
- TRIM59 (tripartite motif containing 59)
- ICE2 (interactor of little elongation complex ELL subunit 2)
- MSRB2 (methionine sulfoxide reductase B2)
- ANKRD45 (ankyrin repeat domain 45)
- DIAPH3 (diaphanous related formin 3)
- RUMY2 (RUMY family member 2)
- ATPAF2 (ATP synthase mitochondrial F1 complex assembly factor 2)
- GEM (GTP binding protein overexpressed in skeletal muscle)
- KCNB2 (potassium voltage-gated channel subfamily B member 2)
- PCMTD1 (protein-L-isoaspartate (D-aspartate) O-methyltransferase domain containing 1)
- SNX31 (sorting nexin 31)
- SLITRK3 (SLIT and NTRK like family member 3)
- OTX2 (orthodenticle homeobox 2)
- OSBPL7 (oxysterol binding protein like 7)
- ZNF99 (zinc finger protein 99)
- TOX3 (TOX high mobility group box family member 3)
- SHANK3 (SH3 and multiple ankyrin repeat domains 3)
- GPR155 (G protein-coupled receptor 155)
- ATP13A2 (ATPase cation transporting 13A2)
- GKAP1 (G kinase anchoring protein 1)
- LIF (LIF interleukin 6 family cytokine)
- GABRB2 (gamma-aminobutyric acid type A receptor subunit beta2)
- CTRL (chymotrypsin like)
- PID1 (phosphotyrosine interaction domain containing 1)
- TSNARE1 (t-SNARE domain containing 1)
- DHX16 (DEAH-box helicase 16)
- ADAM9 (ADAM metallopeptidase domain 9)
- CLIC5 (CLIC family member 5)
- TEX11 (testis expressed 11)
- SMC3 (structural maintenance of chromosomes 3)
- POP1 (POP1 ribonuclease P/MRP subunit)
- VPS50 (VPS50 subunit of EARP/GARPII complex)
- PGGHG (protein-glucosylgalactosylhydroxylysine glucosidase)
- ARHGAP28 (Rho GTPase activating protein 28)
- TACO1 (translational activator of cytochrome c oxidase I)
- SLC7A2 (solute carrier family 7 member 2)
- CMTM6 (CKLF like MARVEL transmembrane domain containing 6)
- ZSCAN31 (zinc finger and SCAN domain containing 31)
- GCNT4 (glucosaminyl (N-acetyl) transferase 4)
- ALDH1A1 (aldehyde dehydrogenase 1 family member A1)
- FAT2 (FAT atypical cadherin 2)
- IFIH1 (interferon induced with helicase C domain 1)

Gene set: PCIF1
PDX1 C-terminal inhibiting factor 1.  (NCBI Entrez Gene Database, 63935)
